Organism: Homo sapiens
Source: Harmonizome dataset Carcinogenome Chemical Perturbation Carcinogenicity Signatures
Set type: small molecule perturbation
Association: gene-small molecule perturbation associations by differential expression of gene following small molecule perturbation
Measurement: gene expression by L1000 assay

Increased expression (1000):
GHR, VAT1, FHL2, FOXO4, POLD4, LRP10, TNIP1, RELB, CCDC92, NOP53, CEBPD, TRIB1, CALCOCO1, SQSTM1, MVP, PROS1, SQOR, ADO, GAA, PTK2B, PDLIM1, RAP1GAP, BLCAP, RETREG2, LITAF,
ANXA4, MMAB, GEMIN8, IGBP1, UBE2L6, ELMO3, SYNE2, THBS3, ADRB2, CDIPT, BDKRB2, VPS51, SMAD3, EIF4A2, DOCK1, SPATA2L, ORAI3, GDPD5, KIAA0930, IRF9, NOTCH1, HGSNAT, FBXW4, PYCARD, IL1B,
HSF2BP, OPTN, CTDSP1, MYL9, BSDC1, STAP2, AHNAK2, LCAT, TRIM8, C1RL, CXCL2, HCFC1R1, EDN1, EIF3L, ZNF696, CCN5, QARS1, RALGDS, KRT3, STX4, SMPDL3A, ETHE1, MNT, PSME1, AVEN,
SFXN3, PIGV, ZNF155, AMOTL2, DNAJB2, FYN, HS1BP3, SPATA20, CHKB, CDKN2B, ECH1, CIRSR, CATSPERH, EML3, DCAF4, PINK1, CHIC2, SHC2, IKBKE, MMP24OS, CNPY4, RHBDF1, TIMP2, UNC13A, DKK3,
FAT1, FCHO1, RNF19A, MSI1, SLC10A3, DMTN, VPS11, PXDC1, MTMR11, HSD17B1, TMEM212, HUNK, FOSL2, OR10H1, LPCAT4, CEMP1, TMEM184C, RAB5B, DIAPH2, PDGFA, SLCO3A1, CTSA, MATK, SPINT1, ZBTB3,
NUAK2, PARVA, ARID5A, ATG9A, EFNA1, RNF125, UBE2Q1, ST6GALNAC2, ELAVL3, EIF2D, MYLK, TMEM43, KIAA0040, YIPF3, ZKSCAN4, SPSB3, SHARPIN, SMIM40, ZNF358, IFITM1, MXI1, TGFB1I1, TASL, ARID5B, PTK2,
MAFF, ABLIM3, DUSP11, ZBTB7A, INSIG2, MARK4, TSC2, IDUA, ELF4, R3HDM2, DOK7, SDC4, VPS9D1, RNLS, IQCC, POLH, SH3BP5, UBXN1, TCEAL4, IRS1, YPEL5, SYF2, FABP3, MICAL1, CYP2A13,
UBA7, FRAT1, IGF2BP2, ATMIN, CAMLG, PGAP3, KDM6B, QSOX1, LRRK1, SGCE, DENND2D, SYN3, ZNF224, CREB5, LTBR, ROM1, OLFML2A, PGLS, ANKMY1, TSHZ2, R3HDM4, NFKBIL1, TSPOAP1, CYTH1, ARHGEF2,
PNPLA3, SETD1A, TCF15, DRAM1, BCL2L1, SLITRK2, ARHGEF10, PDCD1LG2, RRAS, COL7A1, GPATCH2L, MYF5, DNAI4, ZNF91, SGCA, STBD1, SYT17, MEGF8, TMUB2, AOX1, GRN, MOCS1, ELL3, MUC13, ZNF350,
TTC38, SLC75A1, OSBPL2, NOL3, PDZD7, MAN2C1, RUSC2, WDR13, MSMB, ZNF12, SLC35A1, ZNF669, BCAM, SLC67A1, PTPRE, TNFRSF14, CFB, CES2, SLC9A5, NGFR, HECTD3, H2AC6, ZNF362, SLC16A2, SLC44A1,
DCAF13, PSMB8, CREG1, PAFAH2, EYA1, PIGU, CD160, TBX1, COG7, POLL, TTLL1, TBXA2R, ZNF354A, TTBK2, ADIRF, P2RX3, KLF3, ARSD, ZBTB44, MYO9A, NT5E, UGDH, ABCG1, SPIN2B, CPLX3,
COMP, GABARAPL1, MBTD1, RNPEPL1, H2BC6, DENND2A, KIR3DL2, ASAP3, ADCY9, SCRN3, STK38, EHD3, VPS13B, ZNF660-ZNF197, STARD5, AMIGO2, LOC124904942, EIF3G, SNX6, CFDP1, NR5A1, CDK7, TPM1, ZC3H12A, GPR161,
MARCHF2, ZNF768, TPST2, ZNF548, TBX21, MAT2A, MSLN, PHKA2, HBA1, AGO4, ZSWIM8, INO80B, SDCBP, ZNF646, FAXDC2, SYNPO2, TUFT1, SLC29A3, TANC2, PBLD, TNFSF9, P4HA2, COL17A1, PYHIN1, STXBP2,
FLCN, DUSP7, RIOK3, HDAC5, ERMAP, SIRT2, PRKAG2, ZHX3, APBA2, ROBO3, ZNF79, ANXA11, GRIK4, FBXL8, MMP23B, TMEM59, PTPRK, ADRA2C, PSEN2, DNASE1L1, OTOR, RASL11B, TAPBP, IGFALS, ZNF112,
MYC, PLA2R1, MLYCD, PLEKHM2, CD22, ATM, ITGB4, TMEM40, SLC28A1, PHKG2, ASB1, PAOX, PWWP3A, ZSCAN9, ZNF345, PPP1R13L, SLC12A4, MAP3K7CL, ZFYVE26, CCDC57, CAVIN3, ADGRD2, RNF220, PSORS1C1, NKAIN1,
PTPN14, PMP22, ZXDB, DALRD3, FABP2, MYO1D, LZTR1, OR2H2, ELOVL4, CLEC4M, NIPAL2, TES, ABCA12, COQ8B, LY6G6C, TMEM140, TP53TG5, TRIM13, NPFFR1, DENND3, LRCH3, SYNPO, PPP1R14D, NRBF2, POGK,
HES2, POLI, KCTD17, DNAH3, HSPB3, LETMD1, NRIP2, APCS, FBLN2, ZNF337, TIMM22, DUSP4, DECR1, TLCD3A, CCL20, IZUMO4, LHPP, EHD2, POM121, IL7, PABPC3, NDST2, ZNF667, ST6GAL1, MYLIP,
HLA-E, MPPED1, ZNF227, PODNL1, IL4R, IRX4, GPR153, DNM1, TACR2, JUP, ACADSB, GPR137B, ACKR3, LAX1, KIF3C, ZNF225, DENND5B, LOC122539214, BRWD1, CRX, RABAC1, TEP1, THNSL2, IRS2, VPS41,
SPRYD7, DOHH, BAMBI, HMBOX1, NPIPB5, BICRA, EIF3CL, TM9SF3, NPIPB4, N4BP3, SIAH1, DNAJC6, RNF103, MINDY1, MAP1LC3C, LDOC1, STAT6, TP53AIP1, GRAMD4, GM2A, C1R, GBP2, CPNE2, FAM110D, PGK2,
KLHDC2, ZNF514, MYL5, GRIA3, KLHL24, CCL27, ZNG1A, H2BC21, DYNLT3, HTRA1, DMPK, SEPHS2, RBCK1, SP100, ALDH5A1, GRIA1, RAB40B, FAM131B, TSKS, RNF170, SRD5A2, GOLGB1, TMEM35A, LOXL1, MYH3,
TBC1D17, ADAM15, MMP25, DYNC2I1, TMEM127, THSD1, CACNA1C, CATSPER2, TGFBR3, MOSPD3, TRIM56, ZYX, RBM41, PLP2, PRKRIP1, SPSB1, ZNF205, DHRS7, ICAM5, BEAN1, KCNMA1, KLF13, AHNAK, SEMA3B, DAPP1,
FGF4, AVPI1, TPRA1, SVEP1, TMEM254, CHST15, KCNS3, SERTAD3, OPLAH, CAB39L, TACC2, WNK1, HSD11B1, PPP1R9A, METTL25B, EXO5, CTSD, JAG1, BNC1, H2BC12, ICAM4, PIEZO2, VCL, TXNRD1, DCAF8,
TMEM115, ATOSB, APBB2, ZNF506, CPQ, PPOX, CCL14, TNFRSF10C, TAS2R9, IFT54, MYH9, USP9X, PYGB, TMCC2, ZNF623, CYB5R3, PPL, HERC2, BTBD7, TMEM50A, MPST, SAA2, TSGA10, SSTR5, ETV2,
KCNK10, INHA, SUGCT, FANCF, NACAD, SS18L1, JCAD, EPAS1, SHFL, GABARAPL2, ALDH6A1, DNPEP, LRP6, REL, AGPAT4, VGLL4, BAG1, FAM114A1, PLXNA1, APBB1, GABRG3, TNS4, GIPR, ATF7, SEPTIN5,
PDGFD, TBX6, LOC102724428, MUS81, TIPARP, INF2, PLEKHA2, ADRA1A, BEST1, RING1, AMN, POMT2, TNFRSF1A, SPG11, NENF, TSR3, PLGLB2, RGL2, USP53, ARHGAP25, PAMR1, CCL16, LIN37, AXIN1, TTLL3,
ZNF235, PER2, UBQLN2, RAB21, GDI1, ERBB2, TBC1D22B, MFGE8, KANK3, TEX13A, PRKACG, BTN3A3, OLFML1, SIM1, GPR45, ALOXE3, AVIL, KLRF1, SORBS1, CERS2, MYCT1, PGAP4, HSFX2, PLEKHF1, MAPK8IP3,
DCUN1D2, ARMCX5-GPRASP2, KIF26B, SPI1, MACO1, CHP2, DAPK3, WNT5B, KDM5A, AGAP2, TFAP2A, SLC4A8, GRIA4, SEMA5A, PLEKHS1, MMRN2, DENND4A, GNL1, CTSF, RNF44, VEZT, SOS2, NEU2, CYTH2, MOGAT3,
ART4, BCOR, ABCA7, KLHL9, OR3A2, ARMCX4, PSKH1, CDK13, ATP8B1, TCEANC2, HHIPL2, KLKB1, CLSTN3, OR3A3, LAMB4, GTF2IRD2B, UBR4, ZNF44, SNCA, GAS6, RRAGB, NKG7, GPR17, FHIP2B, ITPKC,
DAAM1, IL20RA, WRNIP1, SLC26A1, SOWAHC, MISP, IRGQ, FGF17, UCN, EIF3H, LMBR1L, PARP6, YTHDF1, MEF2D, EPB41L4A, NUAK1, ZNF222, GRAPL, IGF1R, KIR3DL3, PHF20L1, PCBP3, DNAH2, H2AC25, DOCK9,
ZNF701, ZNF668, B3GALT4, PLEKHA5, PBXIP1, ASXL3, ABCC3, EZH1, SLC30A4, MAVS, ZNF160, MGLL, ZNF611, ZFR2, LAMA5, RCL1, UBXN6, RFNG, PEDS1, SEPTIN4, MARCHF3, APOL2, UST, CYP1A2, CCPG1,
ZNF500, TBKBP1, BTN3A1, ARL4D, BICDL1, ITGA8, HPS1, PCDHA10, OXT, SHISAL1, ARAP3, KCND3, RASA2, RNF123, ANO2, NEUROG3, FSTL3, ZNF286A, LOC100652777, MAN2B2, SOX12, RIN1, ACVRL1, SORBS3, UTP14A,
MEAK7, SNED1, ERLIN2, TRIM58, LARP6, RPS25, PABPC1, PLCH2, SAMD4A, TSG101, CSRNP2, PCYT1B, ZNF573, POMGNT1, CDH22, NNMT, KLRC3, POLR1D, MYBPH, GAREM1, CNPPD1, MINDY2, MAPKBP1, MKRN1, MAPRE3,
CDC42EP3, FGFR1, JHY, OR7A10, PCDHA9, ZBTB22, DNAJC4, NPRL2, LAMP2, AICDA, ADIPOR1, WNT11, H2BC15, MAF, ZNF16, AP4E1, CA5B, ATG2B, ABL2, PIK3CA, SULT4A1, KIF17, MYO16, TRIM62, CLTCL1,
RLIM, SAMD14, SEMA3D, PRCP, PSG11, NFKBIA, NLGN3, STN1, KLF7, SPAG4, ELAC1, PPP2R5B, KLK1, ZNF234, ZBP1, ATP9A, PTHLH, GNAO1, CFLAR, FMNL3, CLCN7, SREK1IP1, BCL10, CD5L, PLCL1,
PNRC1, GADD45A, CD2BP2, SLC12A6, SLC2A4, SLC38A12, NFE2, CLN8, GABRA3, KCTD5, OGFR, OMD, CTSL, UBTD1, ACSM5, KBTBD2, HAND2, TMC7, SNCG, PTPN12, TSPAN15, DELE1, KDM8, LILRB5, RAB11FIP5,
TOX, SNAP23, ACSBG2, SHC1, SH2B2, SLC25A6, MAPK8IP2, FILIP1L, LUZP1, DYRK1B, SERINC3, B3GALT2, THSD7A, MFAP5, KDR, GPR32, PCTP, TERF2IP, ANGPTL2, ZNF764, CELSR3, NTN3, SBSPON, SMIM29, KDM4B,
CYP2C8, USP47, DNMT3A, APOD, GPR39, ASMT, PLK3, VILL, S1PR5, CAMSAP2, AKAP5, IHH, DIXDC1, LIMS2, IFT38, CARD10, IL1R1, P2RX1, CYP1A1, GPR37L1, RAB11FIP3, SGCB, IGF2R, PRX, SLC27A3,
PPP1R16B, ERG, CPLANE1, PLXNB1, FEZ2, FAM50A, TIMM50, TNS3, ADGRA2, CDK5R1, GNRH1, KRT8, EXD3, EFCAB6, CYP2C19, PIK3C3, KIR3DL1, HAO1, RHD, NDUFAF5, ADH1A, POU6F1, TMCC1, ZFY, IFT140,
ADAM18, SH2D3A, FCN2, KLK14, LMF1, MMP28, KCND1, PPP4R1, CHMP1B, DEGS1, GALT, RAI2, PARP12, ZNF688, SLC49A3, DPYS, SPAG8, C8A, BCAS1, PLA2G4C, ZNF214, TRIM21, DHX32, SSBP2, DGKE,
CHST8, PRKN, MAN2B1, LPAR2, STARD3, PTP4A3, PLEKHA1, OLIG2, TTC17, ABCC1, TLR3, ABHD18, EVC, KRT12, TRIM29, RUNX1, WDR19, PRLH, ULK2, RAP1B, RAPGEF2, MS4A12, ZNF665, SLC2A1, ANKZF1

Decreased expression (670):
KIF14, CDC20, CDC45, PLK1, POLE2, CDK1, PSRC1, CCNA2, UBE2C, EZH2, PCNA, DCK, AURKB, KIF4A, KIF20A, MAD2L1, BIRC5, SPC25, STMN1, SUV39H1, GINS2, NCAPH, PARP2, CCNB2, DEPDC1,
TOP2A, CDC6, RFC2, HJURP, ASF1B, MYBL2, ASPM, CENPA, NCAPG2, DLGAP5, CCNB1, MCM3, HMMR, MCM10, OIP5, CDCA8, CDKN3, FOXM1, CDCA3, VRK1, TPX2, AURKA, ZWINT, TTK, TRIP13,
CYCS, RPA3, KIF11, NUSAP1, YKT6, TACC3, NEIL3, SPAG5, CEP55, SPDL1, PBK, EXO1, PCCB, PSMG1, NEK2, SLC35F2, NUP85, HAT1, FANCI, GTF2A2, PIMREG, POLA2, TROAP, PRC1, TMPO,
RACGAP1, RFC4, ITGAE, KIF23, CENPN, ERCC6L, UBR7, UQCR10, CCNF, CENPM, FEN1, CENPU, PARPBP, SMC4, SHCBP1, KIF18B, UCHL5, LBR, BRCA1, DTL, KIF18A, MELK, SKA1, CHAF1B, BORA,
MKI67, NUP93, TK1, LMNB1, KIF15, CENPS-CORT, ATAD2, GINS1, HMGB2, GEMIN2, TIPIN, RFC3, DBF4, DTYMK, FIRRM, ECT2, EXOSC8, CKS1B, PSMD2, MCM5, FBXO5, TUBG1, GALE, STIL, NT5DC2,
CENPE, NDC80, PDSS1, SLC25A46, NLRP2B, RAD51AP1, ORC6, RRM2, ZWILCH, RGS2, DONSON, PSMD14, PTTG1, NCAPG, CD320, RFC5, MCM6, USP39, NUP37, SLC35B1, BLM, CKS2, EXOSC9, CKAP2, CHEK2,
DDIT4, CENPX, HACD3, KIFC1, DNAJC9, ITGB3BP, COQ3, MRPL12, H2AZ1, CDC25C, NCAPD2, PGAM4, NUP205, GOLT1B, ANP32E, TRMT5, FABP5, CBR3, MIS18A, DSCC1, PARP1, GTSE1, POLR2K, SNRNP25, TUBA1B,
SNRPA1, GMNN, RRM1, MCM7, NDC1, ASF1A, NUDT15, DNMT1, SNRPA, ELAVL1, C1QBP, PSMB3, LSM4, RMI1, TMEM109, UBE2S, POLR3K, TDP1, PCMT1, TCERG1, TP53RK, CHAF1A, MOCS2, DHFR, MRPL35,
CMC2, TIMELESS, ECD, WDHD1, MRPL49, CHEK1, RBM14-RBM4, DSN1, KPNA2, ANAPC15, MYCBP, TXNDC9, HSPA14, LSM5, YEATS4, POLK, AKT1, MRPS7, GARRE1, MRPS16, DDX46, RNASE7, RUVBL1, UBE2V2, PSMD1,
EMC9, PTGES3, PSMC3IP, ZNF83, POP5, SNRPC, PSMA3, VBP1, HMGN2, EBNA1BP2, CCDC59, POLR1A, PSMB6, DNA2, LRIG1, PRPF4, AMDHD2, MRPL19, EMC8, MNAT1, NDUFB3, GPN3, NEMP1, SEC13, ACYP1,
USP1, PLK4, CDT1, NSD2, SNRPB, TUBA1C, NDUFB6, SAE1, PPP2R3C, CDC7, AUNIP, GINS3, CENPI, MRPL39, TMEM126B, RPP30, ANAPC10, RAB33B, IL13RA2, CETN3, APOBEC3A_B, RPL26L1, TMX2, HEATR3, SELENOT,
SRSF3, CEP76, KNTC1, SDHAF3, ELP5, B4GAT1, HMGB1, RAD54L, CDK4, NUDT1, ZMYM1, H2AX, LSM3, MLLT11, NME1, CISD1, PRMT5, ATP5MC1, WRAP53, NUP43, KIF20B, TUBB4B, SPA17, PCLAF, YME1L1,
CCNC, ADI1, ARPC1A, POLD1, TEDC2, CCP110, NCAPD3, SMNDC1, SIVA1, MED27, CCT5, AK6, MIS12, CCDC86, AIMP1, DERL2, BUB1, ATP1B1, TRA2B, UQCRFS1, BCCIP, POLE3, SEC61B, PSMC4, COQ2,
TMEM38B, SCML2, MPHOSPH9, GMPPB, CLN6, GIN1, PLS1, MDC1, COASY, LOC128966597, SNRPF, HLTF, TLK2, MCUB, ENY2, CDCA4, NUP107, ENOPH1, CWF19L1, SRP54, HDAC2, DSG2, SDHB, SAP30, CRLF3,
SNRNP40, DNM1L, METTL4, RPAP3, MRPL42, DCP2, GINS4, ATP5MC3, E2F8, SMPD4, SLIRP, XPO1, PAGR1, COPS4, PRR15L, COMMD8, FASTKD3, DCLRE1A, SESN1, POLE, DIRAS3, INCENP, IDH3A, TEFM, DARS2,
MCM4, CDK2, FOXRED2, PPIH, BARD1, NUP155, GTPBP8, ZDHHC6, BUD23, CHCHD2, PCNP, TMX1, DCPH1, PROSER1, BRIX1, ARHGAP19, CSTF3, NIF3L1, UNG, PPARG, TRIM28, PSMC6, MRPL58, ABITRAM, BNIP1,
FKBP3, SCFD1, KRT10, CHRNA5, WDR77, MBIP, EIF5, PARL, PSPH, CCT4, ECHDC1, NUP54, CCNH, CTNNAL1, ASCC3, RINT1, ABCE1, RAD54B, SNRPG, KANSL1, XRCC6, CENPF, ERH, GGCT, BCLAF1,
HSPD1, RNASEH2A, CYREN, TSEN2, ZNHIT3, ARHGAP11A, SKIC8, PSMD12, HADH, KIF2C, CENPQ, FANCG, NUP62CL, ARMC1, PSIP1, CGRRF1, PEX3, DHX29, HNRNPM, SRSF2, CDC25A, PAXIP1, DDX39A, FASTKD5, MAPKAP1,
SEC23A, RAD51, MAPKAPK3, CKAP5, ATP5PF, PPID, PIK3R3, FANCC, TYMS, TAF15, ATP6V0B, POLA1, SEC61A1, CENPC, POLR2D, SLC25A10, TUBA1A, PSMA4, SRMS, SRP9, GGH, PSAT1, HSPE1, CUTC, IARS1,
ATP5MF, PDCD10, MLEC, GNPDA1, SEPHS1, BCL7B, EIF4A3, EIF4E, AP1AR, DPAGT1, ECI2, NPM3, HNRNPA2B1, KIAA0586, ALG5, SUPT16H, WDR12, KLHL7, MRPL17, PMS1, ANXA7, IDI1, COMMD10, TOMM6, RPP25,
ERAL1, LDHD, POLD3, GSTO1, SAR1B, CALB2, GRB2, FAM216A, TFDP1, CORO1A, CCT7, DCLRE1B, FN3KRP, ACTR6, PSMA1, NDUFS3, OSGEP, LSM6, UXT, CSE1L, TRMT11, TSPAN13, SRRM1, CBX1, GYG1,
ZNF106, SHMT1, NEK4, BLMH, FANCA, PRMT3, CLPX, KIF22, TOMM22, PSMD8, LRRC20, IDE, ALG6, HSD17B12, KDM1A, MRPL16, DAZAP1, CASP8AP2, DNTTIP2, PSMC3, SBNO1, RHOT1, PKIA, TIMM10, TRAIP,
LRRC59, ARID4B, PMF1-BGLAP, ETV1, NPLOC4, CCNA1, HAS2, TBPL1, SREK1, ZNF207, USP18, NDUFAB1, GRAMD1B, TBC1D10C, POP7, PPP2R5D, FCN1, UPF3B, RAB27A, PELO, CACYBP, FAM111A, UNC119B, HIGD1A, PSMC1,
ANAPC1, PPA2, IFT25, MXD3, MCRS1, NDUFA7, SLC25A11, PSMD3, PMCH, SLC31A1, SPTLC1, U2SURP, HDDC2, TCOF1, PRPF31, NDUFAF1, CEP43, CLTC, U2AF2, HOXA5, SH3D19, PAX6, UPF2, HNRNPAB, SDF2L1,
TSPYL5, TASOR2, AARS1, ATAD5, ABHD10, TMEM106C, TMEM267, SNRNP27, SFXN1, RUVBL2, SF3B5, PSMD13, VTA1, AP1B1, CDC123, ATG5, HSPH1, ELP4, PSMC2, LSM2, NUP62, SRPRB, EIPR1, CBX3, RPN1,
NDUFB2, ADISSP, HERC5, VPS45, TSNAX, MKKS, RBL1, CRY1, PSMD10, MDH1, SUB1, SUCLA2, PPY, PGRMC1, SSNA1, MRPL23, DNAAF2, THAP11, SSR1, UBE2M, CD2, EIF2B3, NOL11, DGUOK, DEK,
CDC23, WDR62, TWF1, YTHDF2, BATF3, HSP90AA1, DLAT, TMEM97, RFWD3, SRSF7, SRBD1, USP13, SMN2, LAP3, FRG1, PSME3, JPT1, AP5M1, BOLA1, LTF

Set: CRCGN016_MCF10A.WT.HP_24H:K10
wortmannin 10.0 um perturbation at 24 h in MCF10A.WT.HP (Carcinogenome)
